# GSE172020_0_v_2_testosterone_mouse

Organism: Mus musculus (genes given as human orthologs)
Source: Harmonizome dataset RummaGEO Drug Perturbation Signatures
Set type: drug perturbation
Association: gene-drug perturbation associations by differential expression of gene following drug perturbation
Measurement: gene expression by RNA-seq

wt testosterone strain c57bl/6j kidney wild type vs lmon vehicle strain c57bl/6j kidney arlmon/ (RummaGEO, )

Increased expression (1242):
PDE4A, GATM, CSTPP1, S100A13, SEMA3B, IER2, SLC41A3, C16orf86, HOXC9, PLPP1, SEPTIN1, RNF208, KCNC2, TMEM213, SLC8B1, ANKH, GGH, CNN3, CTF1, SLC7A8, RGMB, ID3, RPS24, ARHGAP33, CORO2B,
DDN, CWH43, APOE, MMD, PDXK, SIVA1, COTL1, CDCA3, ZNF213, TLE2, ACSF2, ENPP5, BBC3, C1QTNF5, MANSC1, CACNA1G, BAK1, IFFO1, STAT1, MYO1G, TCEAL9, CUX2, MIDN, APLP1, P2RX1,
ISLR, EHD3, SEMA3G, COPZ2, STAB2, PLPP5, PLEKHH3, TNFAIP2, ESPL1, FAM81A, FADS1, RCN2, C1orf116, PDZK1IP1, MXRA8, SLC13A1, SSBP4, ALDOC, HEYL, HADHA, STOML1, SIX5, GPSM1, C19orf44, CCDC68,
RRH, RTN4R, SLC13A3, SERPINH1, SHB, P3H4, NDUFAF5, SPARC, ANXA4, AOPEP, STRA6, CTSC, BATF3, CRIP1, TMCC2, MAOA, CDKN1C, EMCN, EPHB4, CARD14, KIT, TNFRSF1A, REEP4, SLC35F1, PLET1,
MYADM, PGAP2, DIO1, CXCR4, SEMA4G, SFXN3, IFI27L2, HSBP1L1, RPS16, LY6G6D, SMIM24, PTGS1, CEBPA, HMGCLL1, TAP1, STC2, COL15A1, SCNN1G, ETV4, NSMF, ITGB5, RPS20, ACSS1, CERS4, STAT2,
IFNAR2, PRODH2, GPR146, C1QA, GNG11, MAP2K1, POLM, PTGES, SFXN2, NBEAL2, ACOT7, WT1, CNN2, SLC44A2, RPLP1, KRT80, UQCRB, EFEMP2, RFC3, SOCS1, SLC22A8, PBXIP1, PKDCC, RPL7A, EFNB1,
KCTD1, KAZN, CDC42EP5, LGALS9, IMPDH1, PORCN, ACAA1, HFE, SLC34A3, SPC24, PSMA1, RAB12, CDC42EP1, GALM, PROM1, YBX2, NICN1, RPL3, MGST3, PTPN18, ZNF12, C1QB, CNP, C1orf216, TUBB,
BAAT, NPHS2, RTP4, PLA2G12A, CYP4V2, RGS11, ARSA, SLC5A11, ART4, RHPN2, PPP1R14A, MAPK3, PARP12, TAPBP, ZNF205, PSMB10, ARMCX2, PIGP, ANO8, ZBTB47, ZDHHC1, KIF20A, FERMT3, OGDHL, XCR1,
IFT27, SCNN1B, FAM219B, VEGFB, FAM53B, FOXC2, TMEM86B, NKAIN1, SCN4B, VAMP2, SACK1G, SLC16A5, APOA2, SOCS2, EMP3, ST14, C2orf80, GDPD5, CTXND1, BSND, STN1, NHERF2, STIM1, HLA-DMA, CD81,
PLP2, RCBTB2, ST3GAL5, FCMR, SULF2, MAB21L4, ATOH8, ANGPTL2, MAP3K12, TMEM38A, SCG5, SH3BGRL3, ELK3, SLC25A23, NOX4, NUP133, TPM2, CACNB3, RAP1GAP2, CREG1, NRP1, EPHX1, PRKAB1, CYP2S1, THRA,
COQ8A, PRAF2, ZNF782, SH2D4A, NOD1, C1QTNF7, P4HTM, SMTNL2, MGP, MAL2, NBL1, NUPR1, SDC4, SLC22A17, RPL14, FNDC10, GSDMD, RPL31, BHMT, KLHDC7A, ACSL1, RDH11, HCK, ZSWIM9, DACT2,
CALB1, SCN1B, DIPK1B, KIF3C, ARFRP1, HDAC11, FOXI1, TRIQK, LAPTM5, ATP6V1G3, MEOX1, MTERF4, DBNDD2, DAPK2, GAS1, ALOX12, PGBD1, LRRC49, ERCC5, TBX2, S100A16, TGFBI, MDFI, THEM6, RARRES2,
DOCK6, LRATD1, METRN, SYNGR1, PHLDA1, ARHGEF25, UMPS, SH3BP1, RFX4, LIX1, ZNF395, CFAP69, RASA4, TMSB4X, SLC7A9, PARVA, IGHMBP2, NPR1, GIMAP8, FXYD4, PKLR, UQCR11, TGM2, SLC31A2, TKT,
L3HYPDH, TRIB3, IPCEF1, RASL11A, DLGAP4, SLC44A3, NFKBIE, PRR5L, FANCB, ADAMTSL5, AMBP, CFI, RARG, ERMP1, PODXL, GATA3, ERBB2, TLE5, MARVELD1, MCM3, TP53I11, ITM2B, IDH1, SHISA4, RAB11FIP4,
SGPP2, DDAH2, ALOX5AP, RRAGB, TMEM98, PPP1R26, IGFALS, AIDA, NPL, RNF186, GAS6, PFKM, NAALADL1, LAMC3, TFPI, CLU, PWWP3A, C1orf21, KCNJ1, NECTIN2, CNN1, CAPG, DRC10, VSTM5, RSAD2,
CTSB, ITGB7, TSPYL4, CDC42EP4, GTF3C5, NT5C3B, TDRKH, RPS4X, TSPAN8, EVA1C, VSTM4, C21orf140, COLQ, PLPPR2, COX7B, LTBP3, NR1I2, ALB, PAK1IP1, STARD8, FGG, STAP2, DDC, GPX7, PMAIP1,
APELA, KCNK2, FBLN7, ZNF467, DES, AGPAT4, CHKB, PRICKLE1, CPXM1, ALKBH6, NRIP2, TM6SF2, C19orf67, S100A4, CYTH4, CHST1, UNC93B1, SH3BGRL, ATP4A, MCAM, IHH, MFNG, MITD1, GLIPR2, ABLIM2,
JPT1, CPLX3, B4GALNT1, PCOLCE2, SNX33, CDC25B, FAM20A, PRR5, CHST15, COX7A2L, MPP2, MRC2, C1QTNF1, GPR39, SLC27A3, CELA1, SLC29A2, GJB6, RIGI, HSPB8, PHYHIP, PECAM1, PACS1, EPHB1, MUSTN1,
PDE2A, GALR2, LMCD1, TOR3A, RPS28, FAM25A, SPSB4, ATP13A4, CORO1A, PADI2, CPLX2, CALCA, LARGE1, MATN4, IL18BP, DNASE1L1, SPEG, RRAS, PLCG2, PDGFRB, DENND2B, SNX12, MMRN2, SAMHD1, INPP5A,
BEX4, EPB41L4A, ARRDC4, TMEM171, ITGA3, PRPS2, VPS37B, BCAT2, LPCAT1, RASSF10, LAMC1, ROBO4, GYS1, NOS3, HMGCS2, PRDX4, LIMS2, LOXL3, FGF9, MXRA7, GNB5, CNNM1, LRRC75A, CXCL16, KCNAB2,
TMEM52, SYN2, ISYNA1, GMFG, ABCC4, ETNK1, SLX1A, ST6GAL1, LYPD6B, MIOX, EEF1AKMT2, MPZL1, UBE2C, TBKBP1, HOXA5, HOXC8, HABP2, APBB1, SYTL1, OLFM1, ULK4, GAMT, CRIP2, PVALB, ANXA6,
B3GALNT1, LPAR2, DIAPH1, NR4A1, PPP1R1A, PLIN3, PROM2, ACSL5, EVL, SCUBE3, RAB3D, CCL21, TTC22, TMEM218, TCEAL8, MGST1, CA11, EHD4, IQCE, IGFBP7, AGER, S100A6, LIMCH1, MAFB, KANK2,
SLC7A7, HOXB5, BTG1, LAMTOR2, STC1, HAP1, ANP32A, GOLM1, ARL6IP5, CA14, FKBP10, NPM1, RTN4, SHFL, SLCO2B1, ARL4C, NIPAL2, SEMA4A, HPS4, COX6B2, NOL3, SNRPG, LYPLAL1, MYCBPAP, DAW1,
CCND3, SRL, CABLES1, ADCK2, SEPTIN9, PITRM1, C8orf88, MFSD12, RILPL1, HEMK1, KLKB1, SYT13, RASL11B, SH3BP4, CTBP2, TGFBR3, PSMB8, SYT9, FAM3C, ANKRD24, USP35, SLC2A6, SLC17A2, RCN3, TIE1,
PBX4, ADPRH, TRH, SOX9, LYNX1, AIF1L, PDLIM3, ADSS1, VOPP1, LGALS1, ID4, TPPP, TMPRSS4, IRF8, LZTS2, MEIS2, FLVCR1, MGAT4A, SYNGAP1, RASL10B, LIMK2, AK5, SETD4, HOXB8, TRIM45,
SLC2A8, HHATL, FGB, NAT14, PCOLCE, SH3KBP1, HSD11B2, CDK1, ADM2, PLEKHD1, LXN, RRM2, CEP70, CAMK1G, ANAPC11, TES, DUSP9, SLC35G1, SMTN, P3H2, IGSF9, DMPK, TTC3, BAMBI, STK32B,
EPB41L3, ULK3, PRXL2B, WDR86, PRLR, RBMS2, MS4A7, NOP53, IL10RB, HOXB9, PLEKHO1, SLC68A1, CDH3, GSTO1, MORN4, ABCB1, PLBD1, GGT6, SPTBN2, RGS6, RNASET2, MYL9, CABCOCO1, WDFY4, HCST,
YIF1B, ALPL, RPL36A, SLC4A2, PDGFA, RPL23, GRB14, RAB13, RNF43, KHSRP, ARAP3, ZNF319, PHLDB1, CAMK1, CLDN5, HES1, PNMA8B, FAM78A, RPL22, PHGDH, REN, GABARAPL1, CDKL1, SLC1A5, POU6F1,
PYGL, COX7A1, RPS5, DKK3, NUDT18, RTN4RL1, HADHB, KCNQ1, LOXL1, SELENON, GC, PRKAG2, IRF1, SGSM1, PARP2, BRINP1, MYO1D, SYTL3, TESC, FAM171A2, ANAPC2, SLC4A9, RAI2, CADM4, FBXO16,
SSTR3, RPIA, CKMT1B, TMEM35A, SCARB1, ABLIM3, RCN1, MAGED2, DEF6, SNCG, FDXR, SCARF1, GPR161, C1QTNF6, USP18, NINL, TCIM, GCGR, UQCC2, RHBG, CTSO, PCP4L1, B3GNT7, S1PR4, CLCF1,
STON2, OLFML1, ANGPTL3, ASB16, CCM2L, LOC728743, IRF9, UNG, GCAT, RAB3B, SLAMF9, KCNJ12, MCL1, CCHCR1, FOXQ1, NUDT4, GRIP2, SLC39A5, HSD17B14, EPCAM, SFRP1, SPNS2, MMP11, POGLUT3, DNAJC9,
CDIN1, ACTA2, RADX, CD74, PMP22, MBL2, CPNE8, HAO2, CISH, AFM, NFKB2, RIPK2, PRKAR1B, MPZL2, CPNE2, COX5B, CNTFR, MMP23B, KCNJ10, XPNPEP2, SLC29A1, RASSF5, ATP6V0D2, SCNN1A, LRFN3,
NOTCH4, CBX7, RPS17, PRKD2, GPC3, RRM1, ENTREP3, PEA15, RUSC2, BST2, TMEM240, FAM174B, KYNU, FKBP9, MBOAT1, TMSB10, MAML3, FZD2, EPHB6, NES, MRTFA, PSME1, EXOC3L2, SYP, NIBAN2,
VEGFD, DLG4, PTPRO, ARL2BP, CERK, CYB5R5, DDIT4L, SALL3, SPARCL1, TRPV6, PHETA1, ARHGEF17, MIF, PCDH12, TRAF1, FLYWCH2, CASZ1, TXNDC16, BLNK, ST3GAL6, TMEM50A, TOR4A, ADCY6, SSUH2, VSIR,
ESYT1, SHBG, KIFAP3, FADS6, SIRPA, MRPL23, PLEKHJ1, LAPTM4A, ST6GALNAC6, CARHSP1, MAN2B2, CLDN7, ARPC1B, RPS3A, COL5A2, SPC25, HDAC7, GATA2, RHCG, CLDN4, FBXO44, IL17RE, HIP1R, HEPACAM2, FCER1G,
PNPLA7, BCAM, CNKSR1, MFGE8, ATP6V0E2, SIPA1, TRIM46, TMEM132A, FABP7, PTTG1, HOMER3, LSP1, GGT5, ANGPTL8, FMO1, MIMS2, CD34, SNX32, IL16, USP13, XTBD1, TMEM150C, STEAP1, EPB41L1, PLXNB1,
GYPC, SHF, TRMT9B, MAOB, PELI3, FAM110A, CLN3, CUEDC1, DBN1, NBDY, ADAMTS13, KLHDC9, NECTIN1, MAP3K20, GPX8, CLDN16, ABCC3, ANXA1, MICAL1, ORMDL3, CADPS2, PILRA, XPNPEP1, MMP14, CPN1,
CAVIN3, ARMCX3, KCP, FABP1, WIF1, KLHDC8B, FAM234B, ZBTB7C, INKA1, SYT3, STOM, CRTC3, PHACTR1, GPSM3, ATP1B2, KLHL3, FBLN1, SDC3, BBOX1, CAVIN1, ELOVL6, AP1M2, RPL15, ABCB9, PI16,
NAP1L5, LRP3, HLA-DQA1, TRIP10, CD14, SYT17, CD9, APLN, APOBEC3H, XDH, S100G, RCAN2, ACVRL1, RNF183, GPER1, PLAAT3, SHMT1, TAGLN, LGALS3, TSPAN7, CRB2, IQCB1, ACAA2, CD52, MAMDC2,
TRPM6, AIF1, RAMP2, TSPAN9, BEGAIN, ITM2C, RDH16, HOXD8, DPYS, IRF7, RGS3, DHRS7, NXPH3, CALR3, SYNPO, CMTM7, HPGD, CCL27, BEX3, EPHB3, RFNG, HOXB6, NCALD, RPL7, DECR2,
TCF19, TUBA1B, GJA5, ISG20, ADAMTS16, CBR1, MAGEH1, MDK, RPL37A, HEXA, ADRA2C, SMS, PAIP2B, SLC3A2, TPCN1, CBX6, SERPING1, DCAF4, TSPAN15, INSC, PYGB, ATP2A3, FN3K, CX3CL1, SLC4A3,
ABHD6, HGFAC, OSBPL7, TSPOAP1, TOP3B, BHLHE40, PTPRS, PSMB9, EFHD1, GPC1, DAP, SPP1, MTHFSD, SP100, PKM, GSN, EMILIN1, VIM, PMVK, ADAMTSL2, PDGFB, HACL1, NFE2L1, ADCY5, ITPR2,
RAB33A, ANXA2, CAPN5, PLA2G15, CTSF, SALL2, B2M, SLC25A4, TFAP2A, MKS1, UBE2L6, CTSS, PYURF, PLAC8, UBA7, HSPB7, PAPSS2, ZRANB1, TBX3, UCP2, CDH6, A4GALT, GPAT3, TMEM65, SLC40A1,
ADGRA2, PLEKHG6, ST3GAL2, IL1B, DDR1, NPHS1, ARHGAP28, LBH, ZNF385B, NUDT7, PSRC1, ACACB, CPNE4, CSRP1, HCN4, HTR3A, ME2, KANK3, CHST8, VAMP5, LRRC32, NCAM1, ECI1, RELB, TMCO4,
ME3, CXXC5, PTGES3L, RPUSD1, CLIC3, RIOX1, COX6C, PLA2G7, RGS5, SLC66A2, EMP2, AADAC, MARCKSL1, PRAP1, MYOM2, IMPA2, CARD11, WFDC2, VGLL4, AKAP7, TUBA1A, KCNK1, ZNF629, RIN3, MYPOP,
BMF, LTBP4, DSG2, PAMR1, KIAA1755, APMAP, MGLL, PDK1, DUSP6, RASA3, SELENOW, TMEM52B, TMEM43, VAV3, ENDOD1, MDFIC, LYRM9, DHRS3, UROC1, FMC1, FDFT1, COL18A1, SHISA7, SLC12A3, HAGHL,
RIPOR1, NAAA, TM4SF1, ELOVL2, ZFR2, LGALS3BP, HOXB4, PDPN, CCDC85B, RNF212B, RPL21, GSTK1, ARHGAP25, GSTT1, ATP6V1B1, NKD1, CLIC6, SLC26A4, PAQR5, EIF3F, SLC2A4, C3orf18, ASRGL1, ASB2, NREP,
FAM117A, SLC22A23, OVOL2, KCNIP2, OAT, WNK4, AEBP1, BMP1, PGCKA1, PGRMC1, THBD, CALM2, SEPTIN6, TNFSF12, TBXAS1, FXYD5, SYTL4, SPTLC3, TMEM117, CCDC28B, MAPKAPK3, SRCIN1, TRIM68, RAP1GAP, GRIK5,
RXRG, AK1, GPR160, MVP, IKZF4, TAP2, PIK3IP1, PRKRA, ADRA1B, MUC1, ZNF503, TK2, NEURL1B, KLK8, TENM4, SERPINI1, BGN, FBXL16, LSM6, GFI1, APLP2, ARVCF, SDCCAG8, HSD3B7, PGAM2,
TPPP3, FLT3LG, CSNK1E, TMPRSS6, PAFAH1B3, SLC27A1, ZKSCAN4, SUN2, DAB2IP, CAVIN2, DYSF, TRPM4, ENG, RRAD, LRRC52, SV2A, ADCY4

Decreased expression (1504):
SEC61A1 YAF2 ARHGAP15 ACE ST8SIA1 AGAP1 AP3S1 UPP2 MEP1A MTREX RABGGTA TMF1 SLCO3A1 SYNJ1 MPPED1 CTDSPL ANKRD29 XPR1 TRIP12 SLC31A1 LPL USP8 SLC16A2 ASAH1 GFM1
PSMD2 DBF4 ORC3 CTNNA2 TMEM87B PITPNB MSH3 CCT6B MLXIPL SH3GLB1 IGF1R CLCN3 KCNK5 C5orf15 BSDC1 TCAIM MTOR SAV1 KIAA1671 SQLE TMX1 SLC52A3 GOLT1B STT3B BCO2
PDE6A CLCN4 TTI1 ARL5A AACS CEP44 SGPP1 CHMP6 DEGS2 SHMT2 ATG4A ARFIP1 ARCN1 ADH1C TLCD2 CUL1 MAPK13 KLHL27 COL19A1 ANKS1B USP15 TRAPPC11 VPS8 NUDT8 FTO
TMEM86A LASP1 CTBS PARP8 TRPC1 RNF11 APOH ARHGEF5 MTMR10 SHTN1 KLHL8 HPN SLC12A6 PROK1 WDFY1 CBL CLPX SAMD8 TRNT1 TENT4B RNF145 ZNRF2 FYTTD1 HRG CLDN18
RRM2B WIPI1 HPRT1 PIAS2 SNX19 DCAF13 ANKRD33B TC2N HMGXB3 UFD1 DCUN1D2 SRP72 AFF1 DDO GNA14 SIDT2 FRMPD3 CHPF2 UNC119B ZNF518B MAST2 LPCAT3 PHC1 ERICH6B SUSD3
HECA GCNT1 SUSD6 AFTPH DCUN1D3 CFAP20DC EPHX2 ARL1 IDI1 VPS35 KIF20B CASTOR1 TIMM9 CLIP4 ACSM3 ALK LACC1 BCL10 CAPN7 ARHGAP1 EDEM1 E2F5 INPP5F DDI2 TARDBP
TMEM62 SERP1 GALNT3 IREB2 LARP4B UGP2 ANKIB1 H6PD VPS37A MPHOSPH10 FBF1 OSTM1 TRABD2B ACAD9 ATP6V1A PREX1 CHPT1 SLC25A48 CDK6 KAT2B TRAPPC9 TMEM178A GFM2 ZFC3H1 LYPLA1
UBXN4 PKNOX1 NACC1 PIP4P2 YIPF5 GOSR2 GAK TTC7B FAM120A CHD3 MEMO1 GAB1 RBM11 PPP4R1 C1D ZKSCAN1 FAR2 ACOT11 METAP1 XYLT1 CERS5 TMEM176A HSPA5 GNS NOPCHAP1
IL17RB GSR STT3A KLHL5 NCOR1 SPATA1 GSAP CYB5R3 SLCO4C1 SMCP AKAP9 HDLBP RAB6A CUL5 LRRC58 TGFBRAP1 ABCC2 CDKL2 ETFA ASB11 CHMP1B CCL28 ATG12 FBXO40 AGPS
TTLL7 RNF10 TRAM2 CD47 RAP1B SLC9A6 MOCS2 SNTG2 ERC2 SGTB LAMA3 PUM2 WDR55 ATRNL1 TP53BP2 SMAP1 FBXL2 STRAP CBS USP47 NOCT ALDH9A1 OXSM SPTLC1 RALGPS1
TPK1 TCF24 RBSN GKAP1 HLTF TBX10 NHP2 GSS IMPA1 ANKRD44 CCAR1 SNX2 SLC39A11 WASL PPP2R1B ZDHHC9 CCPG1 IPO9 GRHPR MICU3 CFLAR CNDP2 NUDT19 NIT1 TMEM87A
IFRD2 CLCN5 RAB23 SIPA1L1 SLC44A4 PAFAH1B1 ADH7 SUCO LARP1 GALNT1 GLB1L2 CBLC PKP4 MCUR1 MAP2K4 PNPLA8 PNP SYNPR TPMT PPP4R3A MINDY2 VEPH1 PNO1 SRPK1 GGT1
RAD23A CTR9 ABCB7 NT5DC1 NR1H4 SAMD9L CPOX ACO2 ERI2 TAB3 R3HDM1 GOLPH3 EDDM3B SETD3 COASY KYAT1 SMPD2 TOPAZ1 PALS2 PAIP1 PSEN1 NDNF NUP54 COG3 RHEB
VILL FURIN EIF3A CLCN7 CYP2E1 HVCN1 MARCHF5 ACADM DCST1 LCMT2 PIGQ CNOT9 MPC1 LACTB2 FAM133B TKFC PEDS1 DNAJC2 ZNF706 ITIH1 TXNL1 HAAO P4HB USP14 SHROOM1
INVS POR XPO5 STARD3NL FBXO10 POLR3E ITIH2 FBXO22 TRIB2 ATXN2 SLC35B1 ERLIN2 GOLM2 AHCYL1 DEFB116 NDUFAF4 KLHL9 RCAN3 MAP3K15 SH3BP2 TEC PCDH1 HRNR ACSS2 C22orf39
MYO5B C8A PERP DGKH NMT1 GLIS1 MAS1 GNA12 IRF6 ANPEP NEK4 PIGK ASPG LDHA ZRANB2 ACY3 ARF1 POP1 LMTK2 EIF4G3 SMAD2 BCL7A HDAC2 STIP1 VPS54
PLEKHA2 ZDHHC2 DGKD CTNNBIP1 UTP20 TOR1AIP1 HOMER1 MFN1 UAP1 AGTRAP MRS2 SLC41A2 DCUN1D4 RCOR1 SH3GL2 MSANTD3 ABRACL RPS27A FMO5 CXorf65 UHMK1 SELENOP HSD11B1 ACAT1 ACOT12
PTGR2 SPAST MROH7 ABHD2 TPD52 NSD3 MVB12B CUL3 MLYCD TRPV4 AGPAT3 RLF SNRNP200 SYPL2 ENPP3 TMEM25 CERS2 TBCD LAP3 PRKD3 OSBPL9 SEC24A TOMM70 LDHD PSMD11
TRIM63 GPR137B FGFR4 ASPA KCMF1 CORO2A TMEM26 CDC42SE1 SPATA6 TMEM229A ANAPC16 IFT122 PHF14 BTAF1 KLHL2 ETNK2 CSNK1G3 DESI2 GLB1 PATJ UBIAD1 SCYL2 USP37 STAM2 DNAJA4
B4GALT5 CSF1R RPRD1B CHUK IL1RAP PCCA TMEM161B ZNF641 SLC35B4 BLTP3B TMEM174 BMI1 TMEM267 RORA ABCG2 ATP11A GRSF1 WIPI2 GAS2 AASS UBXN2A PM20D1 MIMS1 PPP2CA EBAG9
ANAPC7 LMBRD2 NAALADL2 RAD54L2 TMEM169 MOCOS PDXDC1 PIK3CB RALGPS2 CCDC158 MFSD11 COL4A4 CPAP TNFRSF11A SIL1 SH3D19 TRIP4 NEK2 CTXN3 HUNK SLC30A1 SLC6A15 EXOC5 CYP19A1 ABCE1
PANK3 ADHFE1 RNFT1 ACOX3 ATG3 CLDN2 ACOX1 STX16 MYO15B PAK1 CTTN CDK8 FCAMR PTPRA DOCK5 HIBCH ANXA13 HSPD1 PLLP UFM1 ARPC2 LIG3 NTN1 PARP3 ASAH2
NAF1 CORO6 SLC37A4 MCCC1 EDEM3 SLC33A1 SLC17A1 MARCHF8 HS6ST2 LGALS8 UGT8 CCNY ARHGEF39 SELENOS SLTM GPR155 NEK7 STRBP ATP2A2 CCNYL1 UGT3A1 SLC6A20 GGCT MSRB1 STXBP4
THOC7 MFAP3L RAB11FIP3 ARHGAP10 UGDH BOLL SLC16A9 TBK1 FTCD IARS2 PECR PCGF3 NFS1 GNAI1 IDE SAR1B CSAD TAX1BP1 SPSB2 FAM53C PPFIA1 CDC37L1 SLC9D1 ACAD10 SLC39A8
DARS2 UBR3 SLC10A5 HIRA TMPRSS9 SERINC1 MLEC HSPA4 HENMT1 WBP1L CHMP1A TRAPPC10 SUCNR1 SCYL3 PDIA4 ERO1B CNTNAP5 FAM8A1 AHCY SUGP1 MRPS5 DHX15 IL5RA PYROXD2 CYB5A
PPP1R21 PSMD12 GRPEL2 AKR1D1 TLN1 PCBP3 P4HA2 RDH10 SLC46A3 SLC39A10 APOA4 MYO6 SPAG9 NADK SLC22A2 SLC18B1 SNX31 SEPSECS DNPH1 TTC13 CHDH NCKAP1 TFG OSBP SRR
MYORG ERGIC2 HOGA1 LRPPRC HDC VWA8 REEP3 PDSS1 FRZB PACC1 LRRC3 USP16 DEDD RPF2 ARL6IP1 STXBP5 NUSAP1 GHDC SELENOT SMIM15 TMEM106B ANKS4B ANKRD13C NRBF2 SNX7
ENTPD5 B4GALNT4 MYEF2 MED13 EIF5 C19orf12 SYPL1 PAK2 ARF4 CNOT11 FBXO7 AZIN1 NCOA2 ADIPOR1 PHYH PGM3 NEUROG2 CLDN10 SLC6A9 AFAP1L1 HEXB AEBP2 TTC39C ETV1 UBR2
ITCH MTMR11 ATG5 PMPCB RMND5B SCFD1 SHOC1 DNAJC13 RUFY3 RAD21 SDC2 SLC30A9 MKRN1 DNAJC1 DNAJA1 DENND5B XPNPEP3 CA9 ADGRL2 BBS7 TLK1 C11orf52 ULK2 FGFR1OP2 SLC12A2
BDH1 DHX30 GSPT1 CTPS1 AGFG1 LRRC19 PROB1 CCSER1 PDLIM2 DUSP22 CTSH USO1 SLC35D1 MXI1 TMTC4 NLRC4 MPLKIP LZTR1 DR1 DDX52 SPTLC2 LRRK2 CASTOR2 ATR ABHD17B
GALNT7 MTMR6 ACOT9 PMPCA USP7 UBE2D3 SLAIN2 GPT KCNG1 RNF123 ANKRD65 ASPDH HSD17B11 SCAI SLC20A2 SEPHS1 DNAJC22 DNAH9 SCP2 ELAVL1 TULP3 MARK3 SP5 KLC4 C1GALT1
SLC9A3 FBXO8 ME1 TYW3 TUFT1 ZBTB44 DGKG PAPSS1 TOMM20 NT5C3A RARS2 NAA25 UBAP2 PTGR1 TRIM37 C1RL PAQR7 TM4SF4 ARFGAP3 ZNF830 B3GALT5 THEM4 HNRNPAB NCBP1 MAT2A
LBR SNN CRYAA GCLM FFAR3 DHX9 GALNS USP39 MOB1B UBE4B PUS10 SECISBP2L NUDT12 SENP5 CCKAR MYO5A POPDC3 MVD SCAP PIPOX TRAK2 XPOT PPT2 PRKAG3 CRYZ
FHL1 MGAT2 IFT88 NUP50 SIAH2 AHCYL2 TSKU TMEM125 ITPRIPL1 LZTFL1 WSB2 SLC25A51 FREM2 CHSY1 EPB42 ARPP19 MTCH2 CAPZA1 FRRS1 RAB38 TULP4 FUT8 XYLB ACOX2 YY1
FGF1 NDFIP1 TANC2 MCTP2 ERP44 MGAT3 EAF1 ST7L ZBTB20 ARL4A AKIRIN1 ARHGAP42 CMTM6 PDK3 NAA50 SEC23B HSD17B2 OVOL1 GALNT14 FAM163A C4orf17 ABHD3 VTI1A TMEM38B SASH1
HELB MTDH SPATS2L RPP40 TOP1 FAR1 ZNF148 HSD17B7 FEV CLINT1 NUBP1 COPB1 MAST3 AMACR DNAJB6 DNAJC25 STRADB TMEM167A BEST1 TM7SF3 CDCP1 TEX2 WWP1 SEC14L3 STARD7
TRAPPC13 SLC27A2 USP20 RER1 KLHDC10 ALS2 PANK1 AFDN SLC25A13 EIF4G2 SLC37A3 MTFR1 HMGCS1 MIA2 PLEKHA8 CAPRIN1 HSF2 STYK1 BLMH TUBB4B FANCD2OS DERL2 PALS1 PODN CPQ
RHOC GALNT11 MTMR4 SLC13A5 PNPO RHBDD2 NDEL1 GNPAT TGM7 TTPA SLC17A3 TXNDC11 FRMD4B CCDC6 SEPHS2 PXN ADGRA3 PPP3CC SLC35D2 NT5DC2 APOBEC2 GMPS SLC30A8 ACE2 FMNL1
DEPDC7 PYROXD1 SMPDL3A VIL1 OSBPL6 TSPAN5 PSMC2 CCNH ALDH5A1 TFEC EIF4E BKGD LPIN1 DDAH1 NALF2 CDR2 ETNPPL HNRNPF LACTB UBE4A RAB3IP GLT1D1 MINDY3 SSX2IP NFIA
RAP1A SOS1 CUBN DLAT SLC35E1 CEP76 FOXRED2 SRD5A2 CIAO2A B4GALT1 STK35 GALNT2 SLC17A4 IDO2 MAP3K7CL CROT HEMK2 WDR81 MOGAT1 SSR3 THUMPD3 KIAA1191 TM9SF1 KHDRBS2 IGSF5
CHST7 YBX1 CCNC RAF1 SEC23IP WDR7 MAPKAP1 SLC26A1 CDC50A IRS4 TDG GLB1L RAB29 REXO5 SLC35A3 CFAP20 GPALPP1 RIOK3 LCLAT1 NCS1 LY6E NXPE3 ATF1 COL6A6 MED14
TSPAN13 IGF2R HAPLN1 KPNA4 AOAH VCP FAM47E PSMD1 PEX19 RAD23B GPM6A MYLK SLITRK6 FAM131C PDHX CNDP1 LARP1B PHKB FAM217A FKBP5 HNF1B GDI2 CHORDC1 YWHAZ SLC25A21
CRBN R3HDM2 RNF169 PON2 SCRN3 HECTD1 HBEGF TNFRSF21 BTBD10 PROC MTSS1 KHDRBS3 SLC5A8 OPA3 FBXO36 KDM2B UBXN8 SEL1L C2orf69 DEF8 MAPK1IP1L MACROH2A2 RPL3L HNF4A SLC22A6
TASOR CADM1 TSTD2 MYH7B CPE TMPPE GOPC SNX1 CIDEB ATL2 CCDC47 CORO1C SRD5A1 WWTR1 SUGCT IRAK1 GTPBP4 ZDHHC5 GALC TTC7A CHD9 GMFB PIGR DERL1 MN1
ETV6 SRPRA TTLL4 ATP6V1C1 TM4SF20 ACBD5 CMTM4 FECH IL22RA1 RGL1 PLAA DHX29 LDLRAD3 GHRL DEGS1 CFAP44 PPM1J SOCS7 TRAM1 ARMC12 VPS13A UFSP2 GANAB PSAP DHDDS
ALDH8A1 BPNT2 TBC1D16 RAB32 GATAD1 CRTAP MCFD2 TMEM237 HERC4 NPM3 AFMID TBC1D13 DERA BAZ1A MIA3 OSBPL10 MAP2K6 TLE3 DEPDC1B ENTPD7 JKAMP ABHD5 RNF180 HPS5 IL13RA1
CYB561 TACC2 CCZ1 TIMM17A RALGAPB MCM10 HERC3 PSME3 USP10 ARMC1 TSLIG3A SNAP29 GCK ATPSCKMT AQP11 FBXO9 SLC18A1 MBD4 TRIM7 HOOK2 VANGL1 MAP3K4 MTMR12 AMMECR1 PCYT1A
PDE5A NLRP6 USP4 CASP8 CCT6A GPC4 ACSM5 TMIGD1 DGKQ SERINC3 UBE2J1 MCM6 CYSTM1 DHX32 MYOM3 EHHADH TTYH2 PC SPATS2 CYP7B1 SLC1A2 PKN1 ZMPSTE24 GLG1 EPS8
MTUS1 MPV17L TNS1 ARL8B PEX7 HSP90AA1 C1QTNF3 KCNJ15 CLIC4 PPM1E ATP6V0A2 ADRB2 UBQLN1 C7orf57 ZNF697 DNAJC6 NPHP3 NDST4 REPS2 PEX5L SMLR1 RIMS2 DNAJB11 POLE4 CACYBP
PAPOLA DYNC1LI1 CERS6 SFT2D1 GRTP1 DHFR HACD2 STBD1 SLC1A4 SYT14 YEATS2 GLYCTK DCAF12 PIGA ODC1 ZPLD1 FARSB JOSD1 ZBTB24 GPD2 RAD51D SMIM10L2A KPNA6 ERGIC1 INTU
BCL6 NAXD NHERF4 TREH ERLIN1 ADH5 VWA1 FRAS1 UPB1 TMEM183A NPLOC4 C1GALT1C1 HPS3 GBF1 TLCD4 SEC16A ASB13 ACO1 LTN1 ATG13 WASHC4 PARP11 BCAT1 SRRM1 KSR2
MED28 SLC12A7 SEC11A SEC24C CCDC122 RTP3 CCSER2 SH3BP5 CACUL1 IL34 FBXW11 SLC26A9 FEZ1 RTN4IP1 TWF1 STXBP3 CRYBG1 HUS1 ERICH4 ARSG HYKK ZHX3 ADAMTS15 EIF4G1 YTHDF3
GUSB PRKAA2 PISD MEIG1 IVD PLXDC2 CUTC SNX6 ENTR1 KIAA0586 SNX5 TTBK2 ACTL6A ETF1 KCTD9 CNOT6 CSNK2A1 PCTP CHST11 ESYT2 SLC30A2 SLC29A3 PGAM5 HSF2BP BRCC3
NAB1 RNF14 AIFM3 RAB18 REEP5 TMEM254 UGGT1 NUCB2 KDSR MACROD2 TRPS1 RECQL OIP5 EXOC6 OSBPL3 CPPED1 LPGAT1 BRAF SUMF1 EPB41L5 CUL2 LRRC28 PSME4 SERPINF2 CERT1
SLC39A14 STX12 DAO CUX1 ACADL INMT UBXN2B RAB5A SPATA2 SQSTM1 AKAP1 DLEU7 NWD2 MAN1A1 EML5 SORCS1 PGAP6 SLC7A13 C3orf38 NCEH1 TMEM243 SNX27 FUCA2 OCA2 SHOC2
NFYA MPP4 PEX11A MB21D2 MARCHF6 STK31 OLFM4 SEMA3C CYCS PTGR3 REPS1 GORASP2 UGCG ITFG1 PRKDC EPRS1 MFHAS1 ATP13A3 MPPED2 TMEM150A DNAJB12 STIM2 DCAF10 APCS TSPAN3
RNF181 TGFBR2 RPAP3 GPHN PGPEP1 AKIRIN2 ANGPTL7 SLC30A5 COX15 CYP4B1 IRGQ ARSB WASHC5 CXADR GRAMD1B PI4KA GSDME MAPK14 MOB4 MACIR SLCO1B3 PSMD14 PPP1R15B BRAP CANX
UBR4 ZNF24 PARP10 ST8SIA6 APBB2 PBRM1 VPS50 TTR WDR26 FBXO25 CCNB1IP1 ETFDH ADTRP SFXN1 CA4 KIF21A SCOC PAFAH2 AZGP1 NCOA4 PTPRQ BPNT1 CD36 PDZRN3 NGLY1
GUCD1 JAK1 SMARCA2 SATB2 ACADS PRCP LARP4 CSPP1 RXRA DHRS1 LRP12 CHAC2 PSMC6 PPP1R16B CCDC192 EXTL1 RFFL PEPD ADGRE5 PTPN1 CSGALNACT1 ENPP2 GCNT2 CCDC91 MEP1B
MALT1 MTURN HABP4 TSGA10 IL6ST ZCCHC9 TMEM144 XRN2 PEX11G SBK1 MTMR2 LAMA1 MAPDA NUS1 B3GALNT2 TMED4 PAWR NT5E SLC17A5 BEND7 TMEM41A SLMAP UMAD1 CD55 INPP5B
RAD51C SLC1A1 ASTN1 M6PR

Study: GSE172020
Link: https://rummageo.com/term-search?q=GSE172020
